# SA-1973509

Organism: Homo sapiens
Source: Enrichr library LINCS L1000 Chem Pert Consensus Sigs
Set type: genes differentially expressed after treatment with a drug or compound
Resource: https://maayanlab.cloud/sigcom-lincs/#/Download

Up-regulated or higher (243):
ACAT2, ACTA1, ACTN2, ADAMTS1, ADCY3, ADIRF, AEBP1, AGR2, AGT, AHSG, AKR1C1, AKR1C2, AKR1C3, ALB, ALDOA, ALDOC, ANK2, ANXA6, APOA1, APOA2, APOE, AREG, ARG2, ARHGEF2, ARPP19,
ASNS, ASS1, BSG, CAMK2N1, CBS, CCN5, CCNB1IP1, CDK18, CDKN1C, CEBPA, CEBPG, CEMIP, CHGB, CKM, COL15A1, COL6A1, COL6A2, COMP, COQ8A, COX7A1, CRISP3, CRISPLD2, CSNK1E, CSRP3, CTH,
CTSK, CXCL12, CYP51A1, DACT1, DDIT3, DDIT4, DDR2, DEPTOR, DES, DHCR7, DLD, DNAJB9, DNAJC12, EBP, ECM1, EEIG1, EIF4EBP1, ELF3, ELN, EMX2, ENPP1, ENPP2, EPHA3, ERBB2, ERBB3,
ESR1, ETS2, F12, FADS1, FADS2, FAM107A, FAM117A, FASN, FBLN1, FBXL12, FBXO2, FDFT1, FGFR4, FLNB, FOSL2, FPGS, FST, G0S2, G6PD, GAS1, GFPT1, GLDC, GPC3, GREM1, GSTM3,
GTPBP1, HERPUD1, HMGCR, HYOU1, ICAM1, IDI1, IFITM1, IFITM2, IFRD2, IGFBP5, IL32, IMPA2, IMPDH2, INHBE, INSIG1, ISYNA1, IVNS1ABP, JAM3, JUND, KDELR3, KLHL21, KLHL41, KRT18, KRT19, LDLR,
LSS, LTBP1, LTBP3, LTBP4, MAGEA12, MAGEA3, MAGEA6, MAP7, MAST4, MB, MDK, MGAM, MID1IP1, MMP3, MOCOS, MSMO1, MTHFD2, MYC, MYH2, MYL1, MYL6B, MYO1D, NAMPT, NES, NFIL3,
NIPSNAP1, OLFML2B, OLFML3, OSR2, PACSIN3, PCK2, PCOLCE, PEG3, PER1, PGD, PGGHG, PHGDH, PHYH, PLTP, PRAF2, PRR7, PSPH, PTGIS, PTX3, QPRT, RAP1GAP2, RBP4, RCN1, RETREG1, RHCG,
RHOB, RMND1, RRAGD, RRBP1, RYR1, S100A14, S100P, SC5D, SCD, SCG5, SELENBP1, SELENOP, SEMA3B, SERPINE1, SERPINE2, SERPINF1, SH3TC1, SHMT2, SIGIRR, SLC16A6, SLC19A2, SLC1A4, SLC27A2, SLC2A3, SLC38A1,
SLC38A2, SLC39A4, SLC3A1, SLC50A1, SLC67A1, SLN, SORT1, SPATA20, SPRR3, SQLE, SREBF1, SREBF2, STC2, STXBP2, SVIL, SYT1, TBC1D16, TFDP2, TFF1, THBS2, TIMP3, TMEM97, TNNC1, TNNC2, TNNI1,
TNNI2, TNNT1, TOB1, TPM4, TRIB3, TSC22D3, TSPAN8, TTN, UGDH, VAT1, VCAM1, VEGFA, VIL1, WDR45, WIPI1, WSB1, XBP1, ZNF423

Down-regulated or lower (243):
ABHD3, ACTG2, ADAM19, ADGRL2, ADM, AGTR1, ALCAM, ALOX5, ANKRD10, ANOS1, ANXA1, ANXA10, APLP2, AQP4, ARHGAP29, ARHGDIB, ARHGEF6, ARL6IP1, ASAP1, BACH2, BAG3, BASP1, BCHE, BIRC3, BLM,
BRD8, CANT1, CASP7, CCL8, CCN1, CCP110, CCR1, CCR2, CCR5, CD14, CD40, CD86, CDC45, CHCHD7, CHI3L1, CLIC5, CNN3, COL4A5, COLEC12, COX16, CP, CPA4, CRHBP, CRYBG1, CSF2RB,
CST6, CTSV, CXCL10, CXCL11, CXCL13, CYBB, CYP1B1, DDX3Y, DEGS1, DHFR, DMD, DNAJA1, DNAJA3, DOCK10, DPY19L1, DPYD, DRAM1, DUSP14, EDN1, EDRF1, EED, EFNB2, EFR3A, EGFL6, EGLN3,
EGR2, EIF1AY, EIF5A, ELF5, EMP3, EPN2, FABP4, FABP5, FAM111A, FAM13B, FASTKD5, FCER1A, FCGR2B, FCGR2C, FGL2, FLRT3, FOSL1, FPR3, FZD6, FZD7, GABRP, GBP1, GIMAP4, GIMAP6, GJA1,
GLIPR1, GNAS, GNG10, GPR18, GTF2A2, GZMB, HLA-DOB, HLA-DQA1, HOPX, HSD17B6, IDO1, IFI44L, IFNGR2, IFT25, IKZF1, IP6K2, IQGAP1, IRS2, ITGAE, ITGAM, KAT2B, KCTD5, KDM5D, KHDC4, KIF20A,
KLHDC10, KMO, KRT14, KRT17, KRT2, KRT7, LAMP3, LIMCH1, LIMS1, LITAF, LMO3, LRRN3, LYN, MAOA, MARCO, MBD2, MECOM, MET, MMP7, MNDA, MPHOSPH6, MSANTD2, MSH6, MSN, MT1E,
MT1M, MYBL1, MYOF, NDUFA8, NETO2, NFATC3, NFIB, NT5E, NUDT9, ORC1, P3H2, PBX3, PCDH9, PCF11, PDE4B, PDZD2, PEA15, PID1, PLEK, PLK2, PNISR, PRKCA, PRP4K, PSTPIP2, PTPRE,
QPCT, RBBP6, RGS4, RMI1, RPS4Y1, RSRP1, RTN1, RTN3, RTP4, S100A2, S100A8, SAP18, SDC3, SERPINB9, SFTPA2, SFTPC, SFTPD, SH3BGRL, SHANK2, SIRPA, SKP1, SLC16A1, SLC34A2, SLC6A14, SLCO1B3,
SLF2, SLPI, SMAD6, SMCO4, SMS, SOX11, SP110, SPOCK1, SRGN, TACSTD2, TDO2, TGFBI, TGM2, THSD7A, TIMM22, TLR4, TMEM100, TMEM123, TMEM14A, TMEM158, TMSB15A, TNFSF10, TOR1A, TRA2A, TRIB2,
TRIM21, TRIM22, TRIM32, TRIM52, TRIO, TSPAN12, TUT7, TXNDC9, UBE2A, VAMP1, VTCN1, WDR7, WWC2, XAF1, ZC3HAV1, ZDHHC6, ZNF22, ZNF586
